Organism: Homo sapiens
Source: Enrichr library LINCS L1000 Chem Pert Consensus Sigs
Set type: genes differentially expressed after treatment with a drug or compound
Resource: https://maayanlab.cloud/sigcom-lincs/#/Download

Up-regulated or higher (247):
ABLIM1, ABR, ADD3, ADGRG6, AEBP1, AHNAK2, ALCAM, ALDH3A2, ANXA6, AP1S2, AP2A2, ARHGAP32, ARHGEF18, ARMCX2, ARPC1A, ASPA, AXL, AZIN1, BACH2, BEX4, BIN1, BLNK, BLVRB, BNC2, BST2,
BTG1, CA2, CAP2, CAPG, CAPN3, CASP1, CBS, CD200, CD55, CD81, CDA, CDC25B, CDH1, CEBPB, CELF2, CHP1, CHPT1, CKAP4, COL5A1, COL6A1, COL6A2, CREB1, CTSB, CTSK, CTSZ,
CXCL1, CXCL14, CYB561, CYP39A1, CYP46A1, DAPK1, DDX50, DIRAS3, DKK1, DLD, DLK1, DNMBP, DPYSL2, E2F2, ECM1, EDEM1, EGR3, EIF2S3, EIF5A, ENTPD4, ESR1, ESRP1, ETS2, F3, FADS2,
FCMR, FERMT2, FKBP11, FOSL1, FOSL2, FSTL1, FTH1, FXYD6, GAB2, GANAB, GATA3, GDF15, GEM, GLIPR1, GNG11, GPM6B, GPX1, GPX3, GRB10, GREB1, GULP1, HAS2, HIVEP1, HIVEP2, HLA-DQA1,
HMOX1, HNMT, HOXB2, HSPA13, ID1, ID3, IFIT1, IGFBP6, IL6ST, IMPA2, IMPDH2, ISG20, ISL1, ITPR3, KANK2, KLF2, KRT1, LAGE3, LEF1, LIF, LOX, LPXN, LRIG1, MAL, MBP,
MCOLN1, MGLL, MID1IP1, MME, MMP11, MOCOS, MRPL23, MRPL57, MRPS16, MSLN, MSRB2, MTMR11, MUC16, MX2, MXRA8, NAMPT, NBPF10, NDN, NNMT, NOTCH1, NPC2, NQO1, NR1H2, NR3C1, NRCAM,
NRGN, NRP1, NUCKS1, NUDT3, OAS1, OLFML2A, OLFML3, OXR1, PACSIN3, PBX3, PCDH9, PDGFRA, PER2, PHACTR2, PHLDA2, PITX1, PJA2, PLAC8, PLAT, PLAU, PLD3, PLP1, PLPP3, PNMA2, PPBP,
PPP3CA, PRKCA, PRKCB, PSAT1, PTER, PTK7, PTP4A1, PTX3, PURA, RAB25, RGS4, RHOBTB3, RIMBP2, RIPK4, RNASE6, RNASET2, RNF130, RUBCNL, S100A14, S100P, SATB2, SCD, SCUBE2, SEH1L, SELENBP1,
SELENOP, SELL, SEMA3B, SERINC5, SERPINB2, SERPINB4, SERPINB9, SH3TC1, SHTN1, SIRT3, SLC25A32, SLC25A37, SLC39A4, SLC46A3, SLC7A1, SMAD2, SPIN1, SPON2, SQSTM1, SREBF1, ST6GALNAC2, TBL1X, TCL1A, TES, TFAP2C,
TFPI, THBS1, TIMM9, TIMP3, TKT, TMEM126B, TNFRSF10B, TNFRSF21, TPD52, TPD52L1, TPST2, TRIP6, TSPAN5, TTC39A, UBL3, UPP1, VAPA, VAT1, WASHC4, YWHAZ, ZC2HC1A, ZHX2

Down-regulated or lower (250):
AADAC, ACTA2, ADAMDEC1, ADIPOR2, ADM, ADO, ADRM1, AGBL5, AGTR1, ALDH1A1, ALOX5AP, ANKMY2, ANOS1, ANXA1, APOD, APOLD1, AQP1, ARL4A, ARNT2, BCAM, C1QA, CA10, CA4, CADM1, CALB1,
CALCRL, CCL17, CCL19, CCL5, CCNB2, CCND2, CCR2, CD93, CDKN2A, CFH, CHI3L1, CHMP6, CITED2, CKS2, CLDN5, CLDN8, CLU, COG7, COL1A2, COL9A2, CPB1, CRIM1, CSF2RB, CSRP2, CST7,
CTSC, CTSW, CXADR, CXCL10, CXCL11, CXCL13, CXCL5, CXCL9, CYP26B1, CYP27B1, CYTL1, DENND1B, DENND3, DHRS9, DMBT1, DMD, DNAJA1, DNM1L, DRC9, ELANE, ELOVL4, EMCN, ERBB4, ESRRG, ETNK1,
EXOSC4, FGFR1, FOLR1, FSCN1, GALC, GALNT14, GIMAP6, GJA1, GNAI1, GNE, GOLGA8A, GOLGA8H, GOLT1B, GPR171, GRIA2, GZMB, HK2, HMGB2, HOPX, IARS2, IFNG, IGHMBP2, IL1R2, IL2RG, IL32,
INSM1, INTS13, ITGA7, ITGAM, ITM2A, ITPRID2, JCHAIN, JUP, KANK1, KCNJ16, KCTD12, KDM3A, KLHL21, KRT14, KRT17, LANCL1, LAP3, LMO2, LRRN3, LTF, LUM, LY75, LYZ, MACO1, MAMLD1,
MAOB, MCAM, MGP, MMP7, MMP9, MPO, MT1E, MT1F, MT1G, MT1H, MT1HL1, MT1M, MT1X, MT2A, MTF2, MYH11, NARF, NBEA, NCALD, NELL2, NEUROD1, NFATC3, NFIB, NKG7, NPTX2,
NR2F1, NUAK1, NXT2, OLFM1, ORC6, OTULINL, P4HA1, PAX6, PCNA, PDGFC, PFKFB3, PIP, PIP5K1B, PKP2, PLAAT1, PLPPR1, POLE3, POLR1B, POLR2A, PON2, POSTN, PPM1B, PPP1R16B, PRF1, PRKCH,
PROM1, PSMA2, PSMD5, PTHLH, PTPRN2, PVALB, PYROXD1, RACGAP1, RAD51AP1, RBPJ, REEP1, RELN, REXO5, RNF128, RNF4, RRM2, RTN1, RUNX3, SAP30, SCGB1A1, SCGB2A2, SEC14L1, SERPINA1, SERPINA3, SGK1,
SHCBP1, SLC12A2, SLC1A1, SLC38A2, SNAP25, SNRPA1, SNRPB, SOSTDC1, SOX9, SPAG6, SPARCL1, SQLE, SRGN, STK10, STK32B, SUV39H1, SYNPO, SYT1, TAP1, TBK1, TCN1, TENT5A, TESC, TF, TFRC,
TGFB1, THAP10, TIGAR, TIMP1, TMSB15A, TNF, TNFSF10, TPI1, TPM2, TPSAB1, TPSB2, TRAPPC3, TRIM24, TRIM9, TSPAN8, TWF1, TYMS, UCHL1, VPS13A, XCL1, ZDHHC14, ZFAND6, ZIC1, ZMYND8, ZNF721

Gene set: DBeQ
